Gene set: Innate Lymphoid Ilc Populations GSE125816 1
Species: Mus musculus
Database: Enrichr library RNAseq Automatic GEO Signatures Mouse
Study: GSE125816
Set type: genes differentially expressed between conditions of a GEO RNA-seq study

Up-regulated or higher (250):
Acadl, Cisd3, Fam107b, Gal3st1, Usp35, Xlr4a, Gyg1, Glb1, C2cd5, Mindy1, Plcb4, Htr2a, Bcl2l1, Tmprss11e, Sri, Sgms1, Inka1, Alox8, Tspan13, Hcar2, Tbc1d2, Prkar1a, Ly6e, Lgals9, Ttpal,
Trgc4, Rbpj-ps3, Dusp6, Trps1, Myo1g, S100a10, Elovl5, Stard3nl, Gpr34, Nmur1, Rabgef1, Itgb7, Fam185a, Snap47, Ccdc69, Nxpe4, Idh3a, Slc16a3, Gm6637, Spcs2, 1500009L16Rik, Lpxn, Aldoa, Gm4956, Sh3bgrl3,
Glrx, Dok2, Il12rb1, Lgals3bp, Cdc50a, Acsbg1, Aldoc, Sptssb, Tmem59, Ccr4, Nabp1, Kcna4, Rad50, Prxl2a, Id2, Rbbp7, Irak3, Cmpk1, Ripk3, Krt80, Bbs9, Gm14308, Osbpl3, Aagab, Tagln2,
Dipk1c, Elmo2, Myo1e, Gm12537, Cpa3, Acot7, Spef1l, Prc1, Tiam2, Dmc1, Unc119b, Trp73, Med11, Ldha, M6pr, Dipk1a, Dnah11, Fkbp1b, Pik3cg, Emb, Naip2, Dapp1, Tespa1, Il2ra, Atxn10,
Txn1, Cyp51, Rap2c, Prkag2, Selenot, Esyt1, Nrros, Pitrm1, Lpcat3, Rab4a, Zfp968, Plekha8, Hadh, Slc52a3, Gm2a, Ada, Dap, Ankrd27, Fuca2, Rps6ka5, Tasp1, Plin2, Radx, Jup, Serpinb6a,
Tnfrsf25, Nqo2, Slc7a8, Pcdhgb6, 1700012B07Rik, Psen2, Akr1c12, Gm7336, Neu3, Sytl2, AIM1, Bag2, Scn11a, Inava, Plekhb2, Eef2k, Eif2d, Ltb4r1, Cep19, Myl6, Alox5, Gm5127, Slc30a2, Coq3, Ebi3,
Nfkb1, Ccr3, Npnt, Gpr68, Fermt3, Ap2s1, Glipr2, Glipr1, Dpy19l3, Tbc1d9b, Shtn1, Gna15, Hesx1, Eif4e3, Ggh, Ptprcap, Il5, Ca5b, Epas1, Prr13, Akr1e1, Decr1, Cntn1, Maf, Pparg,
Surf4, Klrg1, Cxcr6, Gm5541, Slc2a3, Adam8, Gpr171, Plscr1, Galm, P2ry14, Tjp3, Slc35b2, Gata3, Srgn, Ano7, Cnst, Cxcl3, Tmem273, Morn4, Serinc3, Hdac1, Acot11, Tspoap1, Tmem86a, Vill,
Cotl1, Sting1, Degs1, Coro7, Deptor, Smad2, Vrk1, Samsn1, Zfand4, L1cam, Pcsk1, Lgals3, Itgb3, Phtf2, Arpc5, Niban1, Cd82, Ttc39b, Mrpl45, Aprt, Ptp4a2, Lxn, Sh3bgrl, Gfm1, Batf,
Rom1, Galnt18, Rbpj, Tmbim4, Slc25a24, Spcs3, H2-D1, Ehbp1l1, Tmem254, Eya2, Pycard, Arap3, Eloa, Ccr1, Il2rg, Slc39a4, Ccr2, Hacd3, Map9, Mlkl, Ptpn7, Anxa2, Ptgir, Slc4a7, Il4

Down-regulated or lower (249):
Angptl2, Esr1, Npdc1, Tro, Pamr1, Tbx21, Gfpt2, Eml1, Slc10a6, Traf5, Abca1, Fstl1, Adm, Ccn3, Kdelr3, Id3, C1qtnf7, Cd6, Cd2, Col5a1, Cc2d2a, Trav4-3, Vnn1, Ctsl, Ifit1,
C1qtnf5, Rai14, Blk, Col6a1, Chl1, Gpc4, Spats2, Errfi1, Aldh1a3, Pcolce2, Adgrd1, Fkbp9, Lpl, Il6st, Fads3, Olfml3, Arrdc3, Plat, Tcf21, Arhgap29, Arl5c, Fbn2, Adamts15, Gpx3, Abca8a,
Trav5-4, Scara5, Cxcr3, Efemp2, Atp1b1, Nid1, Fgf10, Col3a1, Mmp2, S1pr3, Cd5, Lrrn4cl, Ampd1, Thbs3, Nnmt, Cavin1, Ctsw, Trav7-4, Cd8a, Fxyd6, Sqor, Fcgrt, Rcn3, Sult1e1, Col14a1,
Hspb8, Ackr3, Oasl2, Trav9-4, Ifi27l2a, Vcam1, Aldh6a1, Il6ra, C7, Ccl11, Stc1, Mrgprg, Col4a5, Slamf6, Ebf2, Osr2, Duox2, Efemp1, Smpd3, Lamb2, Adamtsl4, Mfap5, Maged1, Col8a1, Gabrr2,
Lamb1, Ms4a4b, Dclk1, Lama4, Tnfrsf1a, Pdpn, Ccl4, Serping1, Slc14a1, Cd248, Islr, Larp6, C1qtnf2, Steap3, Plpp3, Dpp4, Ccn2, Ighv1-61, Cd34, Ccr7, Zfp185, Grb10, Lima1, Kcnt2, Col1a2,
Cd9, Prpf40b, Fat1, Gpr39, Ptn, Pi16, Enpp3, Lvrn, Gstm1, Cd86, Tmem108, Duoxa2, Sox6, Col5a2, Trav13d-1, Lpar1, Tmeff2, Ssc5d, Abi3bp, Igfbp4, Pcdhgc3, Sparc, Ddr2, Ephx1, C1qtnf1,
Nfe2l3, C3, Axl, Col6a6, Ppic, Trav19, Anxa3, Fam240a, Il34, Lum, S100a16, Tnxb, Sgce, Clec3b, Galnt15, Fbln2, Mxra8, Slit3, Dpt, Igsf3, Col6a2, Treml2, Ccl7, Cfh, Sfrp1,
Fn1, Itga9, Hmgcs2, Postn, Trav13-2, Sult5a1, Rbms3, Fbn1, Trbv15, Gucy1a1, Trav9n-4, Ogn, Aebp1, Ism1, Cxadr, Gm2163, Sulf2, C1s1, Gramd2b, Cd55, Trip6, Slc45a3, Dag1, Sell, Cd7,
Abca8b, Cd28, Tmem131l, Flnc, 2410002F23Rik, Emilin2, Fam149a, Tubb2a, Tmem26, Meox2, Scara3, Gm8369, Duoxa1, Ms4a4d, Srpx2, Mmp14, Spsb1, Lhfpl2, Ccl21a, Sod3, Medag, AW551984, Foxp1, Plac9, Dpep1,
Col1a1, Naalad2, Dock4, Aspn, Sulf1, Ifi205, Dcn, C4b, Izumo1r, Radil, Lrrc17, Ifit3, Themis, Abca6, Gsn, C1ra, Aldh3b1, Itm2a, Crispld2, Nod1, Igkv4-50, Rcan2, Olfml1, Itgae
